Organism: Homo sapiens
Source: Enrichr library LINCS L1000 Chem Pert
Set type: genes differentially expressed after treatment with a drug or compound
Resource: https://clue.io/

Up-regulated or higher (83):
AAGAB ALDOB ALG12 ALOX5AP APOE ARID1A ARL4A ARPC2 ASB4 ATG9A C5 CAPZA2 CCDC177 CCHCR1 CDC40 CEP164 CLDND1 CLEC16A CLN8 CMTM6 CNPPD1 COL4A3 CREB3L1 CYP1A2 DBI
DCAF6 DDB1 DDB2 DDIT4 DDX31 DERA DGCR6L DNAI2 DTNA EDEM3 ELAC2 ENDOU ESR1 FBXO24 FIS1 FOXN3 GABRP GDF10 GNL3L GULP1 HAVCR1 HEBP1 HSPA1L HTR5A IL21R
ILF2 JPT2 KAT8 KATNA1 KBTBD2 KCNJ12 KIF18B KIRREL1 LEPR LGR5 NOP14-AS1 NOX4 NR1H2 NUBP2 PCMT1 PFDN6 PGGT1B PKP3 PLPBP PLSCR2 PSMA7 RAD9A RTN3 SH3BP5 STAT3
TAX1BP1 TM9SF3 TMEM74B UBQLN2 VWA7 WASHC3 YIPF1 ZNF816

Down-regulated or lower (94):
AKIRIN2-AS1, CACNB1, LARP1, CD163, BMP1, DSCR4, KIAA0319L, ZNF862, CTNNA1, APOE, AKR1A1, CUL9, NRXN2, HHEX, CDH6, DIAPH1, GNG11, CRHR2, ACTR5, ASIC2, CAPRIN1, ISG20, GFI1B, TFDP1, CEP43,
ADSL, PRB1, ATP6V0E1, DAXX, DVL3, ASS1, PRSS23, ILK, TOP2A, KLF15, EVX1, LDB3, ATP6V0A4, RAB3GAP1, DHRS2, PSMC6, FLNA, EIF4EBP1, PRKCI, IGL, CIB2, IPO7, CD47, CCL18, OR10J1,
DECR2, APOC4, POLD4, COL8A1, CCDC33, SMNDC1, DLG1, ASGR2, CALM1, ATP6V1C1, MYL9, GNG5, GPRC5B, CDKN1A, ELAVL4, GFPT2, IL1R1, ZNF821, ZNF91, GRN, ASB8, C14orf93, ABR, BAD, ALPG,
BLK, PTK2B, CEP85, SIRT5, TLR5, PKD1L1-AS1, ALDH18A1, DNAJC4, BRCA2, BRD4, PVRIG, ICAM3, TLE1, SCRN1, NGRN, IL27RA, ADCY2, NOP14-AS1, DPYD

Gene list: CPC004 HEPG2 6H-teniposide-10.0
